# CPC003 VCAP 6H-vorinostat-10.0

Organism: Homo sapiens
Source: Enrichr library LINCS L1000 Chem Pert
Set type: genes differentially expressed after treatment with a drug or compound
Resource: https://clue.io/

Up-regulated or higher (108):
PLS1, GNAI3, CHMP6, TCP10L3, GOLGA1, ZFAND5, HSPH1, HTR5A, DPM3, LAP3, CALCRL, ATXN2L, MELK, GM2A, CA12, BMP15, CCDC144A, BAIAP2, EPOR, ATP6V0E1, APMAP, CA5BP1, PRCP, LAMA3, CDO1,
ALMS1, GRK6, COL18A1, GADD45A, HNF4A, AVEN, C1QB, GHR, ARHGAP22, C10orf95, DUSP1, ZNF586, BABAM2, CD44, TMEM97, CALU, ENPP1, DHRS12, DNASE1L3, NPTN, ARHGAP28, IGFBP1, TMEM230, MAP3K4, IGFBP2,
CEP72, PPID, CCDC59, ANK2, ARL4C, EPB41L1, CDC14B, STK10, STUM, PATJ, ADAMTS7, CCR9, HLA-DRA, PPP6R1, CDKN2A, DCLK1, DMTN, C11orf71, ALOX5AP, KIR3DL1, BBIP1, HNRNPA3, EPS8L1, RETREG2, CPNE6,
APIP, IQCH, AHCYL2, POU3F2, EDEM3, DDX52, NOTCH1, CCNA1, PPIB, APBA1, DR1, CYP51A1, DICER1, ZNF91, ADH5, DDX27, PAGR1, FBXO9, ITGA8, KLHL26, CLN8, ARIH1, PPIL2, EPHA3, PRKCQ,
JUN, C9orf40, ASIC2, PTPRC, C1orf35, APOE, BTF3P11, AURKA

Down-regulated or lower (48):
- ACTR2 (actin related protein 2)
- APOBR (apolipoprotein B receptor)
- ARHGAP25 (Rho GTPase activating protein 25)
- ASGR1 (asialoglycoprotein receptor 1)
- ASPN (asporin)
- ATP6V0C (ATPase H+ transporting V0 subunit c)
- ATRX (ATRX chromatin remodeler)
- AURKA (aurora kinase A)
- BBS4 (Bardet-Biedl syndrome 4)
- BMP6 (bone morphogenetic protein 6)
- BRD3OS (BRD3 opposite strand)
- BRD4 (bromodomain containing 4)
- CADM4 (cell adhesion molecule 4)
- CD84 (CD84 molecule)
- CHML (CHM like Rab escort protein)
- CLCNKB (chloride voltage-gated channel Kb)
- CROCC (ciliary rootlet coiled-coil, rootletin)
- CSPG5 (chondroitin sulfate proteoglycan 5)
- CTNND1 (catenin delta 1)
- CYP1A1 (cytochrome P450 family 1 subfamily A member 1)
- DBP (D-box binding PAR bZIP transcription factor)
- DDX3X (DEAD-box helicase 3 X-linked)
- DMAC2L (distal membrane arm assembly component 2 like)
- EIF3G (eukaryotic translation initiation factor 3 subunit G)
- GBX1 (gastrulation brain homeobox 1)
- H3C8 (H3 clustered histone 8)
- HILPDA (hypoxia inducible lipid droplet associated)
- HSPA1A (heat shock protein family A (Hsp70) member 1A)
- IL16 (interleukin 16)
- ILRUN (inflammation and lipid regulator with UBA-like and NBR1-like domains)
- IRF5 (interferon regulatory factor 5)
- KRT4 (keratin 4)
- LINC01565 (long independently transcribed non-coding RNA 1565)
- LYRM1 (LYR motif containing 1)
- METRN (meteorin, glial cell differentiation regulator)
- NIPSNAP1 (nipsnap homolog 1)
- NMT1 (N-myristoyltransferase 1)
- NUP133 (nucleoporin 133)
- PCLAF (PCNA clamp associated factor)
- PRR15L (proline rich 15 like)
- RFX5 (regulatory factor X5)
- SFRP1 (secreted frizzled related protein 1)
- SMNDC1 (survival motor neuron domain containing 1)
- SPTAN1 (spectrin alpha, non-erythrocytic 1)
- STAT5B (signal transducer and activator of transcription 5B)
- TUBB6 (tubulin beta 6 class V)
- UBE2L6 (ubiquitin conjugating enzyme E2 L6)
- VPS72 (vacuolar protein sorting 72 homolog)
